Gene list: Pyridoxine
Species: Homo sapiens
Database: Enrichr library LINCS L1000 Chem Pert Consensus Sigs
Set type: genes differentially expressed after treatment with a drug or compound
Resource: https://maayanlab.cloud/sigcom-lincs/#/Download

Up-regulated or higher (248):
MNAT1, GGH, FABP5, EPB41L2, MAP9, CASK, RANBP9, CCNG1, CEBPA, CDC20, TENT5A, MME, CHGB, QPCT, COL1A1, BASP1, SORL1, BEX4, UGP2, LCK, SRSF6, PIK3R1, FXR1, MKNK2, SLIRP,
DDX3Y, LAPTM4B, UBR7, POLR2K, SLC44A4, CLTB, PDE4DIP, TCL1A, ZNF91, ASPH, SERINC3, SPARC, TNFRSF11B, LITAF, RAB13, QDPR, PTPN13, CTSC, CITED2, LEPROT, TBC1D16, CSF3R, FAH, ADD3, STUB1,
CD59, PER1, COL6A2, PLXND1, PPM1H, CDKN1C, TPD52, MALT1, PTDSS1, GPC4, EIF3H, WNT5A, G3BP1, OLR1, PITX1, NCK1, ATP1B3, KCNJ15, MAGEA6, CNBP, PIP5K1B, NPY, STK24, LOXL1, CAPN3,
TGFBR3, GAS1, HSPA1A, CHRDL1, VAPB, MMP1, MBOAT2, IRS2, KDM5D, TNNC1, TLE5, RNF167, USP9Y, ITM2A, NPY1R, HSPA8, STC1, CCL18, CD19, PLXNC1, ALOX5, NPTXR, RPS6KA2, NEBL, CXCL1,
SLC38A6, FGG, PLAU, IFITM1, DHRS2, RAB27A, SPRR3, PF4, SLC35F2, COL15A1, ME2, SLC1A1, MFSD1, UBE2S, PAX5, KLHDC2, URI1, TAF9B, KCNK3, NME4, PTER, FGF13, HBZ, SERPINI1, RSL1D1,
PER3, CHCHD7, ADCY1, GDE1, FZD6, EPHA4, SERPINE2, CXCL12, ABCC4, SLC9D1, MB, A2M, CHIT1, CFB, HMG20B, ATP5F1C, SCGB1A1, PCDH9, BTG3, SATB2, ZDHHC14, PLCB4, CDC25B, SLC24A3, CCK,
CSGALNACT1, MAGEA12, PPID, LAMP1, TBPL1, PDZD8, NMRK1, MAGEA1, LIN28A, EIF1AY, IFITM3, LDHB, SERPINA1, MAP7, SELENOP, STX1A, TYRP1, REPS2, CDC42SE1, NRN1, ATP6V1D, SGCB, GPC3, TPM2, MAN1C1,
SEMA3A, ITIH5, SLPI, HSPA14, PRPF18, FCGR3B, RRAD, LBH, IDI1, SYNGR3, MAGEA3, SVIL, TCIM, SLC25A32, AKR1B1, CST1, MAL, RUNX3, CRYAB, ARG2, LRIG1, ID1, PIP4K2A, CCL4, GZMK,
MOAP1, PTPRM, CYP4B1, CEACAM1, CBFB, RASA4, PTPRN2, S100P, CDKN3, RARRES1, CRK, COCH, SLC39A6, RUVBL1, TBC1D4, LGMN, TCEAL9, CRISP3, SEPHS1, ALOX15B, YME1L1, IL7R, GNAS, ANXA1, CPM,
AQP3, PIP4K2B, PGBD5, DLK1, TRIB2, AFP, TIMM9, TMPRSS2, GYPC, CAMP, GNA11, CLDN10, ZNF586, ZBTB16, ADGRG2, STXBP1, GPX3, FMO2, NKX2-2, TCN1, DHTKD1, XPNPEP1, CXCL8

Down-regulated or lower (245):
ALOX5AP, RAB40B, BICD1, DENND4A, PPIB, PLCB1, RPL10, RP2, LGALS2, EGR1, CKB, EGLN3, MYOF, ETS1, CDC42EP3, GASK1B, PRR11, SAMSN1, ITGA5, ATG3, PTPN7, FCGBP, MAOB, DIPK1A, PCP4,
SLC12A7, ATP2B1, PALLD, VDR, SFRP4, CD36, GATM, IDH1, ZFHX4, CD200, HLX, CREB1, TSPAN7, ARL4C, TEX2, GOLIM4, ICAM1, CX3CR1, PAPSS2, F2RL1, EMP3, BAD, NOL11, HDAC9, ANXA6,
IDH2, DNAJA3, PLK1, ACKR3, SCRG1, MX1, AOPEP, AEBP1, PEG3, NLRP3, CASP10, IRF8, TMEM176B, DLC1, ENO2, LAMP5, SUPV3L1, ISG15, TLR4, ARHGEF3, APPBP2, UBA1, DNMBP, BCL11A, GRB2,
NFAT5, PTPRE, HSPA13, CCDC47, CTSH, POLG2, SRSF11, SLC5A6, SLC25A6, ASS1, CHMP4A, ADAM28, MTUS1, GPR183, HSD17B6, FBXO21, CHSY1, PLIN2, GULP1, AKR7A2, PRKX, PLEKHB2, EFNA1, MRPL19, RHOB,
SHMT2, RAC2, RNF43, TLK2, INHBB, CD93, BEX1, CSK, F12, SV2C, ERBB2, VPS28, IFI30, GATA6, CBLB, HOPX, CLCA1, ZW10, KMT5B, GRB14, RUFY3, TP53I3, GSE1, ZDHHC17, INHBA,
DMD, ZNF217, SMC1A, LRRC40, GRAMD2B, TMEM106C, PLP2, CA12, TMSB15A, SLC38A1, CCR2, MX2, REC8, CDK6, SCN3A, GOLGA8H, DACH1, DEPP1, HCK, DDAH1, ARPP19, LPXN, PLAAT3, SOX9, KDM6A,
EMX2, EIF1AX, DLD, KCNMB1, ICAM2, TES, HNMT, UBQLN2, CILP, MSLN, ADGRL3, OXA1L, FABP4, MED13L, CES3, CHST15, DCLK1, MATN2, GSTA1, HEATR6, EXOSC4, DYNC1LI2, PPM1D, NMB, PCK1,
PSMD12, DHX40, TNIP1, HILPDA, SPINK2, ARL4A, UVRAG, CANT1, LIPG, PLPPR4, KCTD12, NOTCH2NLA, PLA2G2A, NUP85, PLAC8, CAPN2, CES1, LRRN3, SEC24D, ASRGL1, NPEPL1, PRUNE2, CLDND1, STC2, NEDD9,
AHNAK, RUNX1, ZCCHC8, P2RX4, SNCAIP, SIKE1, RGS4, GALNT6, S100A10, ERBB4, PENK, CPT1A, CHST12, ALCAM, TSHR, FBP1, EZR, SPINK1, DKK1, PTCD2, PCK2, CRIP1, BARD1, PUDP, GPM6A,
IFNGR2, SCD5, ABCB6, GFAP, AMIGO2, CLU, SEC24B, RUNDC3B, NUDT11, ITGB2, PRKAR1A, NEFM, TRIB3, MECOM, NFATC3, POLR3B, SETD5, DPYSL2, VEGFA, MRTFB
